Gene list: PRSS8
Organism: Homo sapiens
Source: Harmonizome dataset CM4AI KOLF21J CRISPRi Gene Perturbation Atlas
Set type: gene perturbation
Association: gene-gene perturbation associations by differential expression of gene A following perturbation of gene B
Measurement: gene expression by RNA-seq
protease, serine, 8. This gene encodes a trypsinogen, which is a member of the trypsin family of serine proteases. This enzyme is highly expressed in prostate epithelia and is one of several proteolytic enzymes found in seminal fluid. The proprotein is cleaved to produce a light chain and a heavy chain which are associated by a disulfide bond. It is active on peptide linkages involving the carboxyl group of lysine or arginine. [provided by RefSeq, Jul 2008] (NCBI Entrez Gene Database, 5652)

Increased expression (209):
VSTM1, TMEM86A, P2RX1, MROH5, ADGRF5, CBLIF, UTS2B, PCDHGB1, NUTM2G, SLC11A1, GYS2, RNASE9, MINAR2, PIGZ, PIK3R6, RHOXF2, AQP3, ACTL10, TFPI, CASQ1, PNLIPRP1, SLC25A34, TSKS, EDDM3A, LGR5,
NPIPB8, CPLX3, HNF1A, TSHZ1, WDR93, RGPD4, CRX, CCDC42, MYL5, IRX4, MRGPRX4, MRGPRX3, FCGR3A, ANXA2R, SELL, NMUR1, KIAA1755, ZNF804A, TECTB, GPAT2, HES2, ABCA6, NEUROD2, C7orf57, ZNF503,
NR1H4, FGF21, PLEK, HAPLN2, CACNA1S, HMGCLL1, UROC1, FABP9, P2RY2, SLC22A16, CLDN9, ATP13A5, PCDHB11, RAB44, TFEC, ZSCAN5B, SLC46A2, ANKRD34A, C19orf67, DIRAS3, ASPA, SSTR5, GRIA2, CCR4, XCL2,
HBA1, TKTL1, EXOC3L4, PIWIL1, NCF1, SLC35G5, FABP1, NKX2-6, NPY2R, KLK3, P2RX3, MYL10, P2RY13, FOXE3, C2CD4B, H2AP, CALHM5, APOC2, SLC6A13, C11orf16, TMEM207, HMGCS2, H3-5, LRP3, PRR35,
SIDT1, LOC124905976, MAP1A, ADAM18, MGP, DEFB109B, SERPINB5, SERTM2, TMEM273, RGS4, OR4D1, PRSS37, SCNN1B, ANKRD53, ITGB3, SCML4, NOX1, PDC, TBC1D28, WDFY4, SLC2A7, OR51F2, AMER2, CMPK2, MIOX,
GLT6D1, AQP1, TRPM5, TMPRSS15, CX3CL1, MYPN, LY6H, IL37, MAGEC3, LTB4R2, CPO, DEFB108B, KRT222, CXCR6, UBQLNL, HAO2, GBP2, ERICH4, HAMP, GBP3, BEND2, GP1BB, ROPN1L, KCNK9, CACNG4,
RSRP1, RNF167, TRIM17, ETHE1, RRP1B, GDF11, ZNF83, DNM1, AK4, PDCD6IP, ABL2, WDR48, OGFOD2, TMEM132E, NFAM1, CDX4, SYNPR, MMP17, GET4, TLE6, PADI1, SPI1, TRIM6, RORA, BABAM1,
ZNF544, KCND1, TLR7, LOXHD1, MDM4, CTNND2, IBA57, TGM3, UST, NDUFA6, RCOR3, ECSIT, GGCX, SNAPC3, SNRPA1, PER1, ST6GALNAC3, TIMP1, EXOC3, FKBP1A, RAB40B, MRPL35, TMBIM1, CUL5, SNTG2,
APOE, UBL5, FZD6, ZNF609, ACOT8, E2F5, ACTRT3, ORAI3, FAM171A2

Decreased expression (124):
- DECR2 (2,4-dienoyl-CoA reductase 2)
- HTR2B (5-hydroxytryptamine receptor 2B)
- ABCB1 (ATP binding cassette subfamily B member 1)
- BEST1 (bestrophin 1)
- FAM178B (family with sequence similarity 178 member B)
- C1orf202 (chromosome 1 open reading frame 202)
- IL16 (interleukin 16)
- KCNT1 (potassium sodium-activated channel subfamily T member 1)
- PLIN1 (perilipin 1)
- PLB1 (phospholipase B1)
- IRX5 (iroquois homeobox 5)
- AKR1A1 (aldo-keto reductase family 1 member A1)
- ARHGAP15 (Rho GTPase activating protein 15)
- PXDC1 (PX domain containing 1)
- KCNH1 (potassium voltage-gated channel subfamily H member 1)
- CSAG3 (CSAG family member 3)
- CYP3A43 (cytochrome P450 family 3 subfamily A member 43)
- RAMP3 (receptor activity modifying protein 3)
- AXDND1 (axonemal dynein light chain domain containing 1)
- SLC25A40 (solute carrier family 25 member 40)
- UCP1 (uncoupling protein 1)
- BTK (Bruton tyrosine kinase)
- FAM86B2 (family with sequence similarity 86 member B2)
- CYP2E1 (cytochrome P450 family 2 subfamily E member 1)
- PLIN4 (perilipin 4)
- SFTPD (surfactant protein D)
- SLC5A8 (solute carrier family 5 member 8)
- AVP (arginine vasopressin)
- RNF39 (ring finger protein 39)
- PTPRN (protein tyrosine phosphatase receptor type N)
- ERVFRD-1 (endogenous retrovirus group FRD member 1, envelope)
- AGT (angiotensinogen)
- SGPP2 (sphingosine-1-phosphate phosphatase 2)
- SMPX (small muscle protein X-linked)
- LMNTD1 (lamin tail domain containing 1)
- TMEM132D (transmembrane protein 132D)
- ORM2 (orosomucoid 2)
- RAMACL (RNA guanine-7 methyltransferase activating subunit like)
- LORICRIN (loricrin cornified envelope precursor protein)
- MOG (myelin oligodendrocyte glycoprotein)
- CFAP90 (cilia and flagella associated protein 90)
- DGCR6 (DiGeorge syndrome critical region gene 6)
- DAW1 (dynein assembly factor with WD repeats 1)
- INSL6 (insulin like 6)
- LOC114841035 (uncharacterized LOC114841035)
- AANAT (aralkylamine N-acetyltransferase)
- OPRM1 (opioid receptor mu 1)
- CFP (complement factor properdin)
- MCHR1 (melanin concentrating hormone receptor 1)
- MBOAT4 (membrane bound ghrelin O-acyltransferase MBOAT4)
- RND2 (Rho family GTPase 2)
- SLC36A2 (solute carrier family 36 member 2)
- CCDC9B (coiled-coil domain containing 9B)
- DOCK10 (dedicator of cytokinesis 10)
- MAP7D2 (MAP7 domain containing 2)
- GRHL2 (grainyhead like transcription factor 2)
- DEUP1 (deuterosome assembly protein 1)
- MARCHF10 (membrane associated ring-CH-type finger 10)
- SPMIP4 (sperm microtubule inner protein 4)
- WNT9A (Wnt family member 9A)
- TRIM33 (tripartite motif containing 33)
- CCDC69 (coiled-coil domain containing 69)
- GRM1 (glutamate metabotropic receptor 1)
- GBA1 (glucosylceramidase beta 1)
- TTLL12 (tubulin tyrosine ligase like 12)
- CYP20A1 (cytochrome P450 family 20 subfamily A member 1)
- ST6GALNAC4 (ST6 N-acetylgalactosaminide alpha-2,6-sialyltransferase 4)
- PRSS8 (serine protease 8)
- TMED3 (transmembrane p24 trafficking protein 3)
- VIL1 (villin 1)
- UBE2B (ubiquitin conjugating enzyme E2 B)
- PDCD5 (programmed cell death 5)
- TRIM3 (tripartite motif containing 3)
- ME2 (malic enzyme 2)
- CORIN (corin, serine peptidase)
- ATXN7L2 (ataxin 7 like 2)
- CFAP70 (cilia and flagella associated protein 70)
- OAF (out at first homolog)
- LTBR (lymphotoxin beta receptor)
- NUSAP1 (nucleolar and spindle associated protein 1)
- PROM2 (prominin 2)
- FANCF (FA complementation group F)
- EFCAB7 (EF-hand calcium binding domain 7)
- KAT6B (lysine acetyltransferase 6B)
- ODC1 (ornithine decarboxylase 1)
- TENT4A (terminal nucleotidyltransferase 4A)
- TUBGCP3 (tubulin gamma complex component 3)
- INTS12 (integrator complex subunit 12)
- NCAPD2 (non-SMC condensin I complex subunit D2)
- PDGFRL (platelet derived growth factor receptor like)
- LIG4 (DNA ligase 4)
- LEKR1 (leucine, glutamate and lysine rich 1)
- LCP2 (lymphocyte cytosolic protein 2)
- FHAD1 (forkhead associated phosphopeptide binding domain 1)
- SH3RF3 (SH3 domain containing ring finger 3)
- TRIM73 (tripartite motif containing 73)
- NDUFB1 (NADH:ubiquinone oxidoreductase subunit B1)
- GET3 (guided entry of tail-anchored proteins factor 3, ATPase)
- UPP1 (uridine phosphorylase 1)
- C1GALT1C1 (C1GALT1 specific chaperone 1)
- TCF15 (transcription factor 15)
- LONRF2 (LON peptidase N-terminal domain and ring finger 2)
- PPM1M (protein phosphatase, Mg2+/Mn2+ dependent 1M)
- MYCT1 (MYC target 1)
- ADRA2B (adrenoceptor alpha 2B)
- F11 (coagulation factor XI)
- ARRDC2 (arrestin domain containing 2)
- HOGA1 (4-hydroxy-2-oxoglutarate aldolase 1)
- MYC (MYC proto-oncogene, bHLH transcription factor)
- ANPEP (alanyl aminopeptidase, membrane)
- MCMBP (minichromosome maintenance complex binding protein)
- LDLR (low density lipoprotein receptor)
- SSBP2 (single stranded DNA binding protein 2)
- ZNF532 (zinc finger protein 532)
- LRRK1 (leucine rich repeat kinase 1)
- PNMA2 (PNMA family member 2)
- UMPS (uridine monophosphate synthetase)
- SH3GL2 (SH3 domain containing GRB2 like 2, endophilin A1)
- NFIB (nuclear factor I B)
- RALA (RAS like proto-oncogene A)
- FZD8 (frizzled class receptor 8)
- HARS2 (histidyl-tRNA synthetase 2, mitochondrial)
- LYPD3 (LY6/PLAUR domain containing 3)
- RBP2 (retinol binding protein 2)
